# GSE68229 0 V 1 PROGESTERONE HUMAN

Organism: Homo sapiens
Source: Enrichr library RummaGEO DrugPerturbations 2025
Set type: genes differentially expressed after treatment with a drug or compound
Resource: https://rummageo.com/

Up-regulated or higher (89):
- ABCC10 (ATP binding cassette subfamily C member 10)
- ALDH7A1 (aldehyde dehydrogenase 7 family member A1)
- ANKRD10 (ankyrin repeat domain 10)
- ARHGEF19 (Rho guanine nucleotide exchange factor 19)
- ARHGEF40 (Rho guanine nucleotide exchange factor 40)
- ARK2C (arkadia (RNF111) C-terminal like ring finger ubiquitin ligase 2C)
- BEND7 (BEN domain containing 7)
- BID (BH3 interacting domain death agonist)
- CACHD1 (cache domain containing 1)
- CALN1 (calneuron 1)
- CD276 (CD276 molecule)
- CERS2 (ceramide synthase 2)
- CHRFAM7A (CHRNA7 (exons 5-10) and FAM7A (exons A-E) fusion)
- CHST9 (carbohydrate sulfotransferase 9)
- CIMAP1A (ciliary microtubule associated protein 1A)
- CNPY3 (canopy FGF signaling regulator 3)
- CNTNAP3B (contactin associated protein family member 3B)
- COL4A5 (collagen type IV alpha 5 chain)
- CREBZF (CREB/ATF bZIP transcription factor)
- CRTAP (cartilage associated protein)
- CTC1 (CST telomere replication complex component 1)
- CX3CL1 (C-X3-C motif chemokine ligand 1)
- DNAH1 (dynein axonemal heavy chain 1)
- FGFR2 (fibroblast growth factor receptor 2)
- GGA2 (golgi associated, gamma adaptin ear containing, ARF binding protein 2)
- GOLGA8B (golgin A8 family member B)
- GPRC5C (G protein-coupled receptor class C group 5 member C)
- GSDMD (gasdermin D)
- HDAC10 (histone deacetylase 10)
- HEXD (hexosaminidase D)
- HOXB2 (homeobox B2)
- IDUA (alpha-L-iduronidase)
- IGSF9 (immunoglobulin superfamily member 9)
- INPPL1 (inositol polyphosphate phosphatase like 1)
- ITGB4 (integrin subunit beta 4)
- JUN (Jun proto-oncogene, AP-1 transcription factor subunit)
- KIAA0040 (KIAA0040)
- KIR2DL4 (killer cell immunoglobulin like receptor, two Ig domains and long cytoplasmic tail 4)
- KLRC3 (killer cell lectin like receptor C3)
- KRT15 (keratin 15)
- LAMA5 (laminin subunit alpha 5)
- LENG8 (leukocyte receptor cluster member 8)
- LPAR6 (lysophosphatidic acid receptor 6)
- LRIG1 (leucine rich repeats and immunoglobulin like domains 1)
- LTBP3 (latent transforming growth factor beta binding protein 3)
- MLLT6 (MLLT6, PHD finger containing)
- NPDC1 (neural proliferation, differentiation and control 1)
- NTF4 (neurotrophin 4)
- OR5AN1 (olfactory receptor family 5 subfamily AN member 1)
- PDGFA (platelet derived growth factor subunit A)
- PHF1 (PHD finger protein 1)
- PILRB (paired immunoglobin like type 2 receptor beta)
- PIP4K2B (phosphatidylinositol-5-phosphate 4-kinase type 2 beta)
- PITPNM1 (phosphatidylinositol transfer protein membrane associated 1)
- POMGNT1 (protein O-linked mannose N-acetylglucosaminyltransferase 1 (beta 1,2-))
- PRAM1 (PML-RARA regulated adaptor molecule 1)
- PTK7 (protein tyrosine kinase 7 (inactive))
- PTPRS (protein tyrosine phosphatase receptor type S)
- RALGDS (ral guanine nucleotide dissociation stimulator)
- RGS18 (regulator of G protein signaling 18)
- RHBDL3 (rhomboid like 3)
- RMP64 (ribonuclease MRP subunit p64)
- RPS6KA1 (ribosomal protein S6 kinase A1)
- S100PBP (S100P binding protein)
- SCARA3 (scavenger receptor class A member 3)
- SHFL (shiftless antiviral inhibitor of ribosomal frameshifting)
- SIGIRR (single Ig and TIR domain containing)
- SLC16A5 (solute carrier family 16 member 5)
- SLC25A29 (solute carrier family 25 member 29)
- SLC25A38 (solute carrier family 25 member 38)
- SLC27A1 (solute carrier family 27 member 1)
- SLC38A4 (solute carrier family 38 member 4)
- SLFN13 (schlafen family member 13)
- SNRNP70 (small nuclear ribonucleoprotein U1 subunit 70)
- SSBP4 (single stranded DNA binding protein 4)
- ST6GALNAC2 (ST6 N-acetylgalactosaminide alpha-2,6-sialyltransferase 2)
- STON1 (stonin 1)
- SYCP2L (synaptonemal complex protein 2 like)
- TAS2R43 (taste 2 receptor member 43)
- TCIRG1 (T cell immune regulator 1, ATPase H+ transporting V0 subunit a3)
- TIA1 (TIA1 cytotoxic granule associated RNA binding protein)
- TLE2 (TLE family member 2, transcriptional corepressor)
- TMEM132A (transmembrane protein 132A)
- TP53I13 (tumor protein p53 inducible protein 13)
- TPBG (trophoblast glycoprotein)
- TRIM22 (tripartite motif containing 22)
- TSPOAP1 (TSPO associated protein 1)
- ZNF302 (zinc finger protein 302)
- ZNF704 (zinc finger protein 704)

Down-regulated or lower (169):
PLA2G4F, TMPRSS11D, ABCG4, ZRANB1, TENT5B, UBE2F, SLC22A23, VEGFA, A2ML1, SLC61A1, GSTA3, LRRC8E, BTBD9, CNKSR3, ATP6V1B2, PGLYRP3, ATP6V1H, BNIP3L, MUCL1, C6orf132, STRN, SLC28A3, EPN1, PFKFB2, FER1L6,
RGS20, SULF2, BORCS6, PRKCSH, SASH1, PRSS3, TMEM127, CLTB, CYP2C9, SPRR1A, RANBP10, CIMIP3, TCP11L2, SPINK4, MAPK14, NGEF, HMGA1, CTNNBIP1, DGAT2L6, METRNL, CTTNBP2NL, SBSN, BICD2, AMMECR1, ZHX3,
ROMO1, TMPRSS13, POF1B, CHMP4B, TUFT1, ARHGEF4, CREG2, ACP5, CALML5, CSTB, SPIRE1, SPRR1B, SARS1, SMPD3, FBXO42, AMY1C, CES2, SDR9C7, ANKRD37, GID8, FGD2, IVL, LAD1, DNAH3, GJB6,
METAP2, SGPP2, AMPD3, TUBA1C, SESN2, BNIP3, USP25, RAB7A, RNF20, RAB5B, KMT5A, CYP2C18, GFOD2, SMOX, GAB2, FGF11, ARHGEF37, AWAT1, GM2A, WIPI2, JARID2, TUBB2A, DNAJB6, CALM1, KRT6C,
SEC61G, ELL2, SRSF9, CEACAM19, FABP5, PLIN3, CDC34, REPS1, PCSK6, PKP3, PI4K2A, UBE2V1, GSTA4, ARL15, KREMEN1, ESYT3, CIB2, DHX32, CDA, TNFSF9, FAM25G, CAMSAP3, DENND11, ARID3A, H2BC4,
PHETA1, KLK13, ATG13, CTSV, CD68, KLHL18, FLG, FHIP1A, KCTD11, SDR16C5, MLIP, MACO1, MAP1LC3A, NCOA2, CPT1C, NR2F6, GJB2, PKP1, WWC1, DPCD, KRT13, HECTD1, TUBA4A, EML1, DOCK9,
ACOX3, TOX4, BMAL2, KRT6A, CLASP1, SPTLC1, CDH26, MAP3K9, DMKN, CHMP4C, LAYN, DSPP, SERPINB8, HILPDA, SLC35E1, PTPN3, NEBL, TUT7, BRK1

Study: GSE68229
